Organism: Homo sapiens
Source: Enrichr library Proteomics Drug Atlas 2023
Set type: proteins whose abundance changes after treatment with a compound
Resource: https://www.nature.com/articles/s41587-022-01539-0

Up-regulated or higher (148):
ABRACL, ALG6, ANLN, APOB, APOE, ARHGAP19, ASPM, AURKA, AURKB, BAHCC1, BIRC5, BLOC1S3, BSDC1, BTBD3, BUB1, CBLL1, CCDC158, CCDC66, CCN2, CCNB1, CDCA2, CDCA5, CDCA8, CDT1, CECR2,
CENPF, CKAP2, CKAP2L, CLU, COL14A1, COL1A2, CST3, CST6, DFFB, DHRS2, DLGAP5, ECT2, ESPL1, F13A1, F2, F5, FAHD1, FGFBP1, FN1, FRMPD1, FSTL3, GALNT13, GAS2L3, GEMIN7, GRN,
GTSE1, HAL, HBA1, HJURP, HMMR, HSBP1, HSPA8, IGFBP2, IGFBP3, IGFBP5, IGFBP6, INCENP, INHBA, ITGAM, ITM2B, KDM8, KIF11, KIF18A, KIF20A, KIF23, KIF2C, KIFC1, KMT5A, KNL1, LINS1,
LTBR, MCPH1, MORF4L2, NDFIP1, NUSAP1, OTUD5, PACSIN1, PCSK9, PEX14, PIGL, PIMREG, PIP, PLD6, PLEK, PLK1, PMFBP1, PPP1R15A, PPP1R2B, PRC1, PRG4, PRR11, PSAP, PSMC1, PSRC1, PTTG1,
PTTG1IP, QSOX1, RABEP2, RACGAP1, RASSF2, RBAK, RBX1, RGS3, RNASE4, RNF149, SASS6, SGO1, SGO2, SH2B3, SH3YL1, SHCBP1, SHQ1, SLC26A6, SMTN, SPDL1, SPINT2, STK17B, SUMO2, SUV39H1, TACC3,
TDG, TGDS, THBS1, TIMP2, TIMP3, TIPIN, TK1, TLE5, TMEM222, TMUB1, TNFRSF10D, TNFRSF12A, TOP2A, TP53, TPX2, TSPYL2, TTYH2, UBE2S, VTN, ZNF296, ZNF304, ZNF669, ZNF776

Down-regulated or lower (146):
- RBM34 (RNA binding motif protein 34)
- ZNF22 (zinc finger protein 22)
- TBC1D16 (TBC1 domain family member 16)
- ADAM19 (ADAM metallopeptidase domain 19)
- CMAS (cytidine monophosphate N-acetylneuraminic acid synthetase)
- RBM23 (RNA binding motif protein 23)
- EXO1 (exonuclease 1)
- TRAK2 (trafficking kinesin protein 2)
- DHX37 (DEAH-box helicase 37)
- MEX3C (mex-3 RNA binding family member C)
- ESCO2 (establishment of sister chromatid cohesion N-acetyltransferase 2)
- CCDC112 (coiled-coil domain containing 112)
- CCNI (cyclin I)
- FAM204A (family with sequence similarity 204 member A)
- TMCC3 (transmembrane and coiled-coil domain family 3)
- NIN (ninein)
- GBF1 (golgi brefeldin A resistant guanine nucleotide exchange factor 1)
- SNX8 (sorting nexin 8)
- EHBP1 (EH domain binding protein 1)
- JDP2 (Jun dimerization protein 2)
- NEBL (nebulette)
- ZIC2 (Zic family zinc finger 2)
- SOX4 (SRY-box transcription factor 4)
- LIMCH1 (LIM and calponin homology domains 1)
- ZCCHC9 (zinc finger CCHC-type containing 9)
- HMGCR (3-hydroxy-3-methylglutaryl-CoA reductase)
- SLC4A11 (solute carrier family 4 member 11)
- PDP2 (pyruvate dehydrogenase phosphatase catalytic subunit 2)
- RPS19BP1 (ribosomal protein S19 binding protein 1)
- PPL (periplakin)
- SDC1 (syndecan 1)
- TACC1 (transforming acidic coiled-coil containing protein 1)
- FBXO5 (F-box protein 5)
- ERBB3 (erb-b2 receptor tyrosine kinase 3)
- CCNE2 (cyclin E2)
- REST (RE1 silencing transcription factor)
- TOX2 (TOX high mobility group box family member 2)
- CEP78 (centrosomal protein 78)
- TCHP (trichoplein keratin filament binding)
- ZNF121 (zinc finger protein 121)
- TCEANC2 (transcription elongation factor A N-terminal and central domain containing 2)
- MCOLN1 (mucolipin TRP cation channel 1)
- HOXB4 (homeobox B4)
- DDX24 (DEAD-box helicase 24)
- ZNF770 (zinc finger protein 770)
- ZKSCAN1 (zinc finger with KRAB and SCAN domains 1)
- COA5 (cytochrome c oxidase assembly factor 5)
- FEM1C (fem-1 homolog C)
- ATAD2 (ATPase family AAA domain containing 2)
- SUN2 (Sad1 and UNC84 domain containing 2)
- FNDC3B (fibronectin type III domain containing 3B)
- ZNF799 (zinc finger protein 799)
- PRR3 (proline rich 3)
- TM7SF3 (transmembrane 7 superfamily member 3)
- ZNF616 (zinc finger protein 616)
- FNIP1 (folliculin interacting protein 1)
- PDCD11 (programmed cell death 11)
- FEM1A (fem-1 homolog A)
- ATF6 (activating transcription factor 6)
- ENTPD6 (ectonucleoside triphosphate diphosphohydrolase 6)
- ONECUT2 (one cut homeobox 2)
- BMS1 (BMS1 ribosome biogenesis factor)
- FYTTD1 (forty-two-three domain containing 1)
- CCNE1 (cyclin E1)
- KANK2 (KN motif and ankyrin repeat domains 2)
- DCLRE1B (DNA cross-link repair 1B)
- RTL8C (retrotransposon Gag like 8C)
- PDLIM2 (PDZ and LIM domain 2)
- KMT5B (lysine methyltransferase 5B)
- CCNA1 (cyclin A1)
- RCL1 (RNA terminal phosphate cyclase like 1)
- CELSR2 (cadherin EGF LAG seven-pass G-type receptor 2)
- SLC71A2 (solute carrier family 71 member 2)
- WDR46 (WD repeat domain 46)
- CCNA2 (cyclin A2)
- PDCD4 (programmed cell death 4)
- ZFAND5 (zinc finger AN1-type containing 5)
- TSC22D2 (TSC22 domain family member 2)
- CDC42EP3 (CDC42 effector protein 3)
- PRR36 (proline rich 36)
- RGPD8 (RANBP2 like and GRIP domain containing 8)
- VHL (von Hippel-Lindau tumor suppressor)
- RASSF3 (Ras association domain family member 3)
- PLIN2 (perilipin 2)
- SCNN1A (sodium channel epithelial 1 subunit alpha)
- NIFK (nucleolar protein interacting with the FHA domain of MKI67)
- DNAH5 (dynein axonemal heavy chain 5)
- DES (desmin)
- KLF13 (KLF transcription factor 13)
- DDX52 (DExD-box helicase 52)
- TTLL4 (tubulin tyrosine ligase like 4)
- DUSP6 (dual specificity phosphatase 6)
- FBF1 (Fas binding factor 1)
- ONECUT3 (one cut homeobox 3)
- ZFP37 (ZFP37 zinc finger protein)
- DDX49 (DEAD-box helicase 49)
- SINHCAF (SIN3-HDAC complex associated factor)
- ZFHX4 (zinc finger homeobox 4)
- TPGS1 (tubulin polyglutamylase complex subunit 1)
- ZNF286A (zinc finger protein 286A)
- DDX10 (DEAD-box helicase 10)
- RGPD5 (RANBP2 like and GRIP domain containing 5)
- SRFBP1 (serum response factor binding protein 1)
- SCARA3 (scavenger receptor class A member 3)
- SENP1 (SUMO specific peptidase 1)
- TRIB1 (tribbles pseudokinase 1)
- CBX6 (chromobox 6)
- CEP70 (centrosomal protein 70)
- DDX56 (DEAD-box helicase 56)
- NSA2 (NSA2 ribosome biogenesis factor)
- RRM2 (ribonucleotide reductase regulatory subunit M2)
- CRIPT (CXXC repeat containing interactor of PDZ3 domain)
- ODC1 (ornithine decarboxylase 1)
- ATAD2B (ATPase family AAA domain containing 2B)
- MSANTD4 (Myb/SANT DNA binding domain containing 4 with coiled-coils)
- ZNF518A (zinc finger protein 518A)
- CXXC5 (CXXC finger protein 5)
- FBXO33 (F-box protein 33)
- ZNF337 (zinc finger protein 337)
- CCDC137 (coiled-coil domain containing 137)
- CCP110 (centriolar coiled-coil protein 110)
- RNF135 (ring finger protein 135)
- NHS (NHS actin remodeling regulator)
- RBM28 (RNA binding motif protein 28)
- CCNF (cyclin F)
- CLSPN (claspin)
- NOC3L (NOC3 like DNA replication regulator)
- CCDC170 (coiled-coil domain containing 170)
- ARHGEF35 (Rho guanine nucleotide exchange factor 35)
- ZDHHC5 (zDHHC palmitoyltransferase 5)
- PPP1R15B (protein phosphatase 1 regulatory subunit 15B)
- CHD6 (chromodomain helicase DNA binding protein 6)
- TENT2 (terminal nucleotidyltransferase 2)
- UTP11 (UTP11 small subunit processome component)
- PEG10 (paternally expressed 10)
- ZNF740 (zinc finger protein 740)
- SREBF2 (sterol regulatory element binding transcription factor 2)
- NUP35 (nucleoporin 35)
- RRP36 (ribosomal RNA processing 36)
- FAM171A1 (family with sequence similarity 171 member A1)
- PKD2 (polycystin 2, transient receptor potential cation channel)
- TRNP1 (TMF1 regulated nuclear protein 1)
- ISG20L2 (interferon stimulated exonuclease gene 20 like 2)
- RNF145 (ring finger protein 145)
- CEBPB (CCAAT enhancer binding protein beta)
- DUSP11 (dual specificity phosphatase 11)

Set: Filanesib
